Gene set: PLK1 knockdown 96h HT29
Species: Homo sapiens
Database: Enrichr library L1000 Kinase and GPCR Perturbations
Set type: genes differentially expressed after knockdown, knockout, mutation or overexpression of the named gene
Resource: https://clue.io/

Up-regulated or higher (300):
GAS8-AS1, TRIM48, PRKCA, ZCCHC4, CYP2C19, FRMD1, RGS11, CNGB1, SNW1, SYT12, MYF5, DRD1, DNAH6, GPR3, TRPV5, SLC9A3, LOXL3, CHRM2, FFAR3, EBNA1BP2, MTMR8, OR5I1, ERC1, SLC28A3, CHRNA10,
SLC66A3, TNKS, C3orf36, GNAT2, HDLBP, PEX26, DOCK5, OR2S2, C6orf15, NAT9, LOC100130331, CCDC134, KCNA4, JAK3, AMBP, EFCAB6, TAPT1, DRD4, BTRC, ZFHX2, SLC25A30, RRP1, OR2F1, ATXN8OS, STK25,
IL1B, CCKAR, SART3, TIMM50, KRT38, ZNF668, ANXA2P3, DNAH17, LRP2BP, CHERP, HR, TACR1, FGF23, CCDC57, GPR37L1, LOC100287483, ZNF471, BAZ2A, EMILIN2, ZNF343, FTSJ3, SULT4A1, GRIN1, CCR8, PSG11,
PCDHGC3, R3HCC1L, CEP41, CCDC30, TSNAXIP1, TRBC2, ARFGEF2, EPS15L1, KLHL18, GPATCH4, ZIC4, KRT37, HTR1A, TOP3A, AKAP13, SLC24A1, KMT2D, CA7, ABCD1, PRR34, FOSL1, RXRB, LHX3, ANKMY1, APC2,
ZFYVE9, ULBP1, CDKL5, GRIK4, SLC22A13, FOXD3, TAS2R9, PHLDA2, TBX6, SIGLEC7, TAF1, PROZ, DRD5, MCM3AP, LILRB1, H2AC15, NPVF, CRHR1, FGF22, KRTAP5-9, CEP43, PDHA2, YIF1B, ZSCAN5A, GNL3LP1,
MYO7A, SFSWAP, SYDE1, PRRG3, CFAP70, CNR2, PI4K2A, TAS2R13, KCNMB2, KSR1, PCDHA3, NR6A1, SLC8A1, COLEC10, KANSL3, ARSB, TACR3, GPR45, AGTR2, GNAT1, XYLB, DOT1L, ARK2N, LONRF3, NCLN,
DVL3, OGFOD3, ILRUN, DNTTIP2, SP4, KLHL35, DNAJB12, PACC1, INSL5, HRH3, CHD2, ZNF408, GADD45B, BRD7P3, ZKSCAN5, BCL2, ADCYAP1R1, GPR50, SLC39A9, DNAAF1, HECW1, RDH8, RPS23, MIP, H2BC13,
TAF4B, AURKA, NPHP4, PFKFB2, WRNIP1, PEX16, ZNF280A, GPR75, OR2H1, WDR55, SSX7, AVPR1A, WNT2B, COPA, GPR12, PRAMEF10, ZNF154, MAPK8, RECQL5, CFAP43, HS3ST3B1, SLC28A2, PRKACA, TAP2, SYNGR3,
LRTM1, ECE2, MTHFR, TIAM1, CTSL, BTN2A3P, KEAP1, REXO4, MTHFS, SLCO1A2, SETD1A, RNF216, GNRHR, PVT1, DPH2, ESS2, TAS2R4, NOS1, KCNJ9, GABARAPL3, ABL2, MTNR1B, ADAM18, MAMLD1, NUP88,
TCOF1, PCDHGA3, FSTL4, PCDHGB5, CCR4, KDM8, KIF25-AS1, YY2, RGS12, ZXDB, MATN1, EEF1G, DNAH2, MAP3K11, DRICH1, LINC00652, INPP1, PPRC1, SMIM2, PTPRJ, CYP2U1, KIAA1654, GDNF, SSX3, KLF15,
KLHL25, RASGRF1, PCDHGA9, DNAH9, STRN, RAB35, CASP5, PROC, TTC22, FETUB, CDC20, PSMD2, OR12D3, PTCH2, CEP164, SPIN2A, WNT6, CRHR2, ZKSCAN8, SCNN1D, ELL, ABCB9, ETS1, GGA3, HNRNPUL2,
RHO, PMAIP1, MAU2, DENND6B, COQ8B, ADAM10, FLJ11292, GPR21, IL23A, DCLK2, ATAD5, SLC19A4P, PKDREJ, POMT2, C13ORF41, HMOX1, GMPPA, THPO, ZNF639, MYCNOS, EYA3, SNX13, LOC100507164, CDK20, PDE1B

Down-regulated or lower (300):
ABCB11, ABCD2, ACOXL, ACSM5, ADAMTS7, ADGRB3, ADGRF1, ADRA1A, ADRA1D, ADRB1, AGBL3, AGTPBP1, AKAP5, AKAP6, AKAP7, ANKRA2, ANKRD12, ANKRD36BP2, ANKS1B, ANP32CP, AP5M1, APAF1, ASCC3, ASCL2, ATF7IP,
ATP2B3, ATP6V0A2, AZGP1P1, BBS10, BBS7, BPESC1, BPNT1, CAT, CATR1, CCDC102B, CCDC121, CCDC144A, CCDC28B, CCT8L2, CD58, CDH20, CDK1, CDX4, CDY1, CES1P1, CHRNA4, CMA1, CNKSR2, CNOT4, CRYBA1,
CRYBB2, CUL2, CUL3, DCAF6, DDX25, DDX43, DENND2D, DHODH, DMC1, DNAJC16, DNMT1, E2F1, ECH1, EEA1, EFNB1, ELAC1, ELAVL4, ELOVL6, ERAP1, ERBB2, FAM182B, FAM224A, FAM66D, FBXL5, FGF8,
FHL5, FOXE3, FOXJ2, FSCN2, FSHR, FUT9, GABRR1, GARRE1, GATA2, GIPR, GLRA1, GLRA3, GLRX, GNAI3, GOLT1B, GPATCH1, GPR176, GRIK2, GRM1, GRM2, HADH, HAND2, HCRT, HCRTR1, HDAC2,
HEXA-AS1, HIC1, HMGB1, HNRNPDL, HOXB8, HPCAL4, HRH4, HTR1F, ICA1, ID2B, IRGC, ITGB1, ITSN2, JPH2, KCNB2, KDSR, KIAA0087, KLHL9, KLK15, KNL1, KRT35, KRTAP1-3, L2HGDH, LAMB4, LGI1,
LIN7B, LINC01587, LOC100130741, LOC1720, LOC57399, LPAR2, LRP3, LYRM9, MAP2K5, MAP4K1, MAPK1IP1L, MATR3, MCF2L2, MIA2, MID2, MINDY1, MIOS, MMUT, MOB4, MON2, MORF4L1, MSH6, MTHFD1, MTNR1A, MYCT1,
MYL12A, NAALAD2, NBR2, NDST4, NHLH2, NISCH, NME8, NPAS1, NSUN7, NTN3, OPRM1, OR2J3, OR3A2, OR7E87P, ORC5, OSBPL7, PAFAH1B3, PAH, PAK5, PATZ1, PBRM1, PCDH11X, PCNP, PCSK7, PDC,
PDE6H, PGM1, PIDD1, PIK3R4, PKD2L2, PLA2R1, PLEKHH3, PLK4, PLSCR1, POT1, POU4F3, PPP1R12A, PPP1R3A, PPP2R5E, PREX2, PRKAG2, PRKN, PRX, PSIP1, PSMA3, PSME1, PTGES3, PTK2, PURG, QTMAN,
RAB14, RAD17, RARS2, RDH5, RFPL1S, RGS7, RHOT1, RIMS1, RIT2, RPE65, RPGRIP1, RPIA, RPL12, RPL17, RPL21, RPL23A, RPL27, RPL30, RPL32, RPL34, RPL7A, RPL9, RPLP1, RPS10, RPS12,
RPS13, RPS15A, RPS19, RPS29, RPS2P45, RPS3A, RPS4X, RREB1, S100A6, SAMD4A, SEC14L4, SEC22A, SEMA3F, SHH, SLC18A3, SLC19A3, SLC25A23, SLC6A2, SLCO1C1, SLIT3, SMAD9, SNRNP27, SNTB2, SNTG2, SNX11,
SPATA1, SPO11, SPR, SRPX2, SSTR1, ST8SIA3, STK38, SUZ12, SVEP1, SYCE1L, TBC1D2B, TBR1, TCF12, THOC5, THTPA, TIGD6, TLE1, TLX2, TM2D1, TMEM50A, TMOD2, TNFRSF10C, TNNI3K, TONSL, TP53AIP1,
TRAIP, TRMT61B, TRNAU1AP, TRPC3, TRPC5, TSPAN6, TTBK2, TUBGCP5, UBA3, UGP2, ULK4, USP49, VHL, VIP, VPS13C, YY1, ZBP1, ZBTB1, ZDHHC6, ZNF234, ZNF254, ZNF302, ZNF442, ZNF75D, ZSCAN12
